Organism: Homo sapiens
Source: Harmonizome dataset Carcinogenome Chemical Perturbation Carcinogenicity Signatures
Set type: small molecule perturbation
Association: gene-small molecule perturbation associations by differential expression of gene following small molecule perturbation
Measurement: gene expression by L1000 assay

Increased expression (12):
- MAP7 (microtubule associated protein 7)
- BAX (BCL2 associated X, apoptosis regulator)
- NT5DC2 (5'-nucleotidase domain containing 2)
- HOXA10-HOXA9 (HOXA10-HOXA9 readthrough)
- LMNB1 (lamin B1)
- HIRA (histone cell cycle regulator)
- HBA1 (hemoglobin subunit alpha 1)
- PPP3R1 (protein phosphatase 3 regulatory subunit B, alpha)
- PIGK (phosphatidylinositol glycan anchor biosynthesis class K)
- ARID4A (AT-rich interaction domain 4A)
- CCDC85B (coiled-coil domain containing 85B)
- SBNO1 (strawberry notch homolog 1)

Decreased expression (19):
MT2A AKR7A2 PSMD10 AKR7A3 G3BP1 TJP1 ATOX1 NECAP2 CTSD RAB38 LOC124907782 TMEM164 RNF187 RAC2 RRAS2 ATG4A HIRIP3 ZNF16 CDPF1

Gene list: CRCGN015_MCF10A_48H:N09
isobutyl nitrite 10.7 um perturbation at 48 h in MCF10A (Carcinogenome)
